Organism: Rattus norvegicus
Source: Enrichr library TG GATES 2020
Set type: genes differentially expressed in rat or human cells and tissues after a compound
Resource: https://toxico.nibiohn.go.jp/english/

Genes (50):
Adh1c, Aif1, Akr7a3, Aldh1a7, Bcar3, Cep170, Clec4a2, Cybb, Cyp51, Ddx60, Dusp1, Eeig2, Elavl1, Foxo1, Gsta3, Gstt3, Hnrnpu, Idi1, IFI211, Igf2bp3, Igll2, Il1a, Il1b, Il6r, Klf3,
LOC100912093, Lpin1, Ly75, Mmd2, Msmo1, Mvd, Nfe2l2, Nqo1, Pde4b, Plaat1, RT1-Da, RT1-Db1, Rt1-ec2, Scrn1, Slc10a2, Slc38a3, Slfn3, Sqle, Sqor, Stambpl1, Tcn2, Tff3, Tppp, Ugt2b34l1, Zfp68

Gene list: 3d MXS
